terazosin-5831
Homo sapiens, Harmonizome dataset CMAP Signatures of Differentially Expressed Genes for Small Molecules

Set type: small molecule perturbation
Association: gene-small molecule associations by differential expression of gene following small molecule perturbation
Measurement: gene expression by microarray

Increased expression (99):
- ACAD10 (acyl-CoA dehydrogenase family member 10)
- AGO3 (argonaute RISC catalytic component 3)
- AHCYL2 (adenosylhomocysteinase like 2)
- ALDH7A1 (aldehyde dehydrogenase 7 family member A1)
- AMFR (autocrine motility factor receptor)
- ARMC8 (armadillo repeat containing 8)
- ATOSB (atos homolog B)
- BAAT (bile acid-CoA:amino acid N-acyltransferase)
- BDKRB1 (bradykinin receptor B1)
- BRWD1 (bromodomain and WD repeat domain containing 1)
- CAMK2B (calcium/calmodulin dependent protein kinase II beta)
- CCDC93 (CCC complex scaffolding subunit CCDC93)
- CCL21 (C-C motif chemokine ligand 21)
- CCNJL (cyclin J like)
- CDK13 (cyclin dependent kinase 13)
- CFAP410 (cilia and flagella associated protein 410)
- CFLAR (CASP8 and FADD like apoptosis regulator)
- CITED2 (Cbp/p300 interacting transactivator with ED-rich tail 2)
- CLCN7 (Cl-/H+ antiporter 7)
- CLDN17 (claudin 17)
- CLIC5 (CLIC family member 5)
- COL4A6 (collagen type IV alpha 6 chain)
- CORO2A (coronin 2A)
- CSPP1 (centrosome and spindle pole associated protein 1)
- CYLD (CYLD lysine 63 deubiquitinase)
- DCN (decorin)
- DLGAP4 (DLG associated protein 4)
- DTX2 (deltex E3 ubiquitin ligase 2)
- ELMO2 (engulfment and cell motility 2)
- FABP3 (fatty acid binding protein 3)
- FAM120C (family with sequence similarity 120 member C)
- FBXO40 (F-box protein 40)
- GALNT12 (polypeptide N-acetylgalactosaminyltransferase 12)
- GNG4 (G protein subunit gamma 4)
- GPR135 (G protein-coupled receptor 135)
- GPSM3 (G protein signaling modulator 3)
- GSTM1 (glutathione S-transferase mu 1)
- GTPBP4 (GTP binding protein 4)
- H1-3 (H1.3 linker histone, cluster member)
- HECW1 (HECT, C2 and WW domain containing E3 ubiquitin protein ligase 1)
- HOOK1 (hook microtubule tethering protein 1)
- HOXA4 (homeobox A4)
- HOXC10 (homeobox C10)
- HOXD3 (homeobox D3)
- HOXD9 (homeobox D9)
- HSDL2 (hydroxysteroid dehydrogenase like 2)
- HSF2BP (heat shock transcription factor 2 binding protein)
- IFI6 (interferon alpha inducible protein 6)
- IKZF5 (IKAROS family zinc finger 5)
- IL1RN (interleukin 1 receptor antagonist)
- IQCE (IQ motif containing E)
- KCND3 (potassium voltage-gated channel subfamily D member 3)
- KIAA0753 (KIAA0753)
- KMT2A (lysine methyltransferase 2A)
- KRT6B (keratin 6B)
- LUC7L (LUC7 like)
- MMP13 (matrix metallopeptidase 13)
- MPPE1 (metallophosphoesterase 1)
- MPZ (myelin protein zero)
- NEB (nebulin)
- NIPAL3 (NIPA like domain containing 3)
- NOD1 (nucleotide binding oligomerization domain containing 1)
- NUP214 (nucleoporin 214)
- OSBPL2 (oxysterol binding protein like 2)
- OSGIN2 (oxidative stress induced growth inhibitor family member 2)
- PDLIM5 (PDZ and LIM domain 5)
- PEX16 (peroxisomal biogenesis factor 16)
- PKP1 (plakophilin 1)
- PLD3 (phospholipase D family member 3)
- PRB1 (proline rich protein BstNI subfamily 1)
- PRKDC (protein kinase, DNA-activated, catalytic subunit)
- PRMT2IP (PRMT2 interacting protein)
- QPCTL (glutaminyl-peptide cyclotransferase like)
- RAD50 (RAD50 double strand break repair protein)
- RAD52 (RAD52 DNA repair protein)
- RGS10 (regulator of G protein signaling 10)
- RGS7 (regulator of G protein signaling 7)
- RNF122 (ring finger protein 122)
- SCAPER (S-phase cyclin A associated protein in the ER)
- SCN10A (sodium voltage-gated channel alpha subunit 10)
- SERPINI1 (serpin family I member 1)
- SLC7A8 (solute carrier family 7 member 8)
- SPINK5 (serine peptidase inhibitor Kazal type 5)
- SRGAP3 (SLIT-ROBO Rho GTPase activating protein 3)
- SRSF7 (serine and arginine rich splicing factor 7)
- TFIP11 (tuftelin interacting protein 11)
- TJAP1 (tight junction associated protein 1)
- TMCC1 (transmembrane and coiled-coil domain family 1)
- TRIM62 (tripartite motif containing 62)
- TSKU (tsukushi, small leucine rich proteoglycan)
- TXK (TXK tyrosine kinase)
- VAMP1 (vesicle associated membrane protein 1)
- VCAN (versican)
- WIZ (WIZ zinc finger)
- YOD1 (YOD1 deubiquitinase)
- ZNF174 (zinc finger protein 174)
- ZNF335 (zinc finger protein 335)
- ZNF408 (zinc finger protein 408)
- ZNF573 (zinc finger protein 573)

Decreased expression (97):
- ANKZF1 (ankyrin repeat and zinc finger peptidyl tRNA hydrolase 1)
- BAHCC1 (BAH domain and coiled-coil containing 1)
- BRAF (B-Raf proto-oncogene, serine/threonine kinase)
- BTF3P12 (basic transcription factor 3 pseudogene 12)
- C1orf35 (chromosome 1 open reading frame 35)
- CCDC88C (coiled-coil and HOOK domain protein 88C)
- CDADC1 (cytidine and dCMP deaminase domain containing 1)
- CEP112 (centrosomal protein 112)
- CFAP69 (cilia and flagella associated protein 69)
- CHML (CHM like Rab escort protein)
- CIAO3 (cytosolic iron-sulfur assembly component 3)
- CLDN14 (claudin 14)
- CMAS (cytidine monophosphate N-acetylneuraminic acid synthetase)
- CMTR1 (cap methyltransferase 1)
- CNN2 (calponin 2)
- COBL (cordon-bleu WH2 repeat protein)
- CRYL1 (crystallin lambda 1)
- CWC25 (CWC25 spliceosome associated protein)
- CYP17A1 (cytochrome P450 family 17 subfamily A member 1)
- DCLRE1A (DNA cross-link repair 1A)
- DENND4A (DENN domain containing 4A)
- DGCR11 (DiGeorge syndrome critical region gene 11)
- DHX35 (DEAH-box helicase 35)
- DHX38 (DEAH-box helicase 38)
- DNAJC28 (DnaJ heat shock protein family (Hsp40) member C28)
- ENTPD5 (ectonucleoside triphosphate diphosphohydrolase 5)
- ERF (ETS2 repressor factor)
- FAF1 (Fas associated factor 1)
- FBRS (fibrosin)
- GCNT2 (glucosaminyl (N-acetyl) transferase 2 (I blood group))
- H2AC13 (H2A clustered histone 13)
- HMOX1 (heme oxygenase 1)
- INF2 (inverted formin 2)
- ITM2C (integral membrane protein 2C)
- KDM5C (lysine demethylase 5C)
- KIAA1549L (KIAA1549 like)
- KLHL36 (kelch like family member 36)
- KRT4 (keratin 4)
- LAMB2 (laminin subunit beta 2)
- LINC00597 (long independently transcribed non-coding RNA 597)
- LOC100127972
- MRPS34 (mitochondrial ribosomal protein S34)
- MXRA8 (matrix remodeling associated 8)
- NECAB3 (N-terminal EF-hand calcium binding protein 3)
- NRTN (neurturin)
- OR7E47P (olfactory receptor family 7 subfamily E member 47 pseudogene)
- PADI1 (peptidyl arginine deiminase 1)
- PAQR6 (progestin and adipoQ receptor family member 6)
- PARM1 (prostate androgen-regulated mucin-like protein 1)
- PCSK7 (proprotein convertase subtilisin/kexin type 7)
- PDE6C (phosphodiesterase 6C)
- PELP1 (proline, glutamate and leucine rich protein 1)
- PLCD1 (phospholipase C delta 1)
- PRSS16 (serine protease 16)
- RIN1 (Ras and Rab interactor 1)
- RLF (RLF zinc finger)
- RNF123 (ring finger protein 123)
- RNF126P1 (ring finger protein 126 pseudogene 1)
- RNPEPL1 (arginyl aminopeptidase like 1)
- RPH3AL (rabphilin 3A like (without C2 domains))
- RPL10L (ribosomal protein L10 like)
- S100A9 (S100 calcium binding protein A9)
- SCARA3 (scavenger receptor class A member 3)
- SCN1B (sodium voltage-gated channel beta subunit 1)
- SEC61A2 (SEC61 translocon subunit alpha 2)
- SERPINB2 (serpin family B member 2)
- SERPIND1 (serpin family D member 1)
- SERPINH1 (serpin family H member 1)
- SETD6 (SET domain containing 6, protein lysine methyltransferase)
- SKA1 (spindle and kinetochore associated complex subunit 1)
- SLC29A2 (solute carrier family 29 member 2)
- SLC37A1 (solute carrier family 37 member 1)
- SLC9A1 (solute carrier family 9 member A1)
- SLITRK5 (SLIT and NTRK like family member 5)
- SPAG4 (sperm associated antigen 4)
- SPATA1 (spermatogenesis associated 1)
- TMEM156 (transmembrane protein 156)
- TMEM242 (transmembrane protein 242)
- TMEM62 (transmembrane protein 62)
- TNK1 (tyrosine kinase non receptor 1)
- TRIM21 (tripartite motif containing 21)
- TRPM2 (transient receptor potential cation channel subfamily M member 2)
- TSPAN12 (tetraspanin 12)
- TSPYL2 (TSPY like 2)
- UBQLN4 (ubiquilin 4)
- USB1 (U6 snRNA biogenesis phosphodiesterase 1)
- VCPIP1 (valosin containing protein interacting protein 1)
- VEZT (vezatin, adherens junctions transmembrane protein)
- WDR91 (WD repeat domain 91)
- YJU2 (YJU2 splicing factor homolog)
- ZFP69B (ZFP69 zinc finger protein B)
- ZFYVE16 (zinc finger FYVE-type containing 16)
- ZMAT3 (zinc finger matrin-type 3)
- ZNF189 (zinc finger protein 189)
- ZNF212 (zinc finger protein 212)
- ZNF37BP (zinc finger protein 37B, pseudogene)
- ZNF747 (zinc finger protein 747)
